Gene set: Lenalidomide
Species: Homo sapiens
Database: Enrichr library LINCS L1000 Chem Pert Consensus Sigs
Set type: genes differentially expressed after treatment with a drug or compound
Resource: https://maayanlab.cloud/sigcom-lincs/#/Download

Up-regulated or higher (247):
ACAT2, ADAMDEC1, AIMP1, AIMP2, ALG5, ANAPC15, ANOS1, ARNT2, ARPP19, ASCC3, ASPM, ASS1, ATF1, ATG5, ATP5MC1, AURKA, BAG1, BANK1, BCAT1, BEX3, BIRC5, BTG3, BUB1, CA2, CADM1,
CCL19, CCNA2, CCNB1, CCNB2, CCND3, CD40, CD52, CD79A, CDC20, CDC25A, CDC6, CDCA3, CDCA8, CDK1, CDKN3, CENPF, CENPX, CHMP4A, CHN1, CKS1B, CKS2, CNOT7, COL11A1, COL4A3, COL8A1,
CPM, CRYAB, CXCL13, CXCL9, CYCS, CYTIP, DBF4, DCTPP1, DDX39A, DEPDC1, DHRS11, DLGAP5, DNAJA3, DTL, EAF2, EBNA1BP2, ECHDC1, EIF1AY, EIF4G1, EIF5A, ENPP2, EPB41L4B, EPCAM, EVI2A, FABP5,
FASTKD1, FASTKD3, FEN1, FKBP5, FOLR1, FZD5, GEMIN6, GINS1, GINS2, GJA1, GMNN, GRAMD2B, GREM1, GRWD1, GTSE1, HACD2, HIGD1A, HMGB2, HMMR, HOPX, HOXA10, HPGD, HSPA14, HSPA8, HSPE1,
ID3, IFRD2, IMP3, ITGAE, ITGB1BP1, JPT1, KIF14, KIF18B, KIF20A, KIF23, KPNA2, KRT19, KRT7, LSM1, LSM3, LSM6, LUM, LYPLA1, MAD2L1, MAK16, MCM10, MCM6, MFAP5, MGMT, MIS18A,
MPHOSPH6, MREG, MRPL12, MRPL15, MRPL3, MRPL58, MRPS12, MRPS7, MRS2, MRTO4, MS4A1, MT1E, MYBL1, MYH10, NAA15, NDUFAF4, NEDD9, NEK2, NETO2, NME1, NNMT, NOL11, NOP16, NPY, NUDT15,
NUP37, NUSAP1, NVL, NXN, ODC1, OIP5, P2RX5, PAICS, PAK1IP1, PAX5, PBK, PCLAF, PCNA, PDSS1, PEA15, PLK1, PNO1, POLE2, POLR3K, PON2, PON3, POP7, POU2AF1, PRC1, PSMC3,
PSMD8, PTP4A1, PTRH2, PTTG1, RACGAP1, RARRES2, RBM3, RBM34, RBM38, RND3, RPP38, RRAS2, RRM2, RRP15, RRS1, SAC3D1, SDC1, SDC2, SELENOT, SELENOW, SFPQ, SHC1, SLAMF7, SLC16A1, SLC25A46,
SLC26A3, SLC38A1, SMAD1, SNAPC5, SNRNP25, SNRPG, SPOCK2, SPRED2, SRM, SRP72, ST6GALNAC5, STK17A, SUV39H1, TAX1BP3, TCEAL9, TCIM, TFB2M, TFRC, THBS1, THY1, TIMM17A, TIMM9, TIPIN, TMEM70, TNFRSF17,
TNS3, TOP2A, TPX2, TRIAP1, TRIP13, TSEN2, TXNDC9, TYMS, UBE2C, UBE2E1, UGP2, UMPS, UTP11, VAMP8, VBP1, VPREB3, VRK1, WDR74, ZBED2, ZBTB38, ZNF544, ZWINT

Down-regulated or lower (246):
ABHD4, ACADVL, AGR2, AGTPBP1, AHCYL1, AKAP12, AKR1B10, AKR1C2, ALDH1A1, ALDH1A3, ALDH2, APBB2, APOD, ARHGAP26, ARHGAP32, ARHGEF2, ARHGEF40, ARHGEF7, ARL4C, ATF3, BEX1, BHLHE40, BMP4, BTG1, C5AR1,
CALCOCO2, CCNG2, CD93, CEACAM5, CEACAM6, CEBPB, CES1, CFD, CLEC2B, COL6A1, COL6A3, COXFA4L2, CRISP3, CST3, CSTB, CTSA, CXCL1, CXCL8, DACH1, DDIT3, DDIT4, DHRS3, DNMBP, DUSP4, DUSP5,
DYNC1H1, EEF2, EMP1, EPHX1, EYA2, FAM117A, FAXDC2, FCGBP, FLOT1, FMO2, FN1, FOSB, FOSL1, FOXC1, FOXO4, FRY, G0S2, G6PD, GABARAPL1, GABRP, GAPDH, GATM, GBP2, GDI1, GEM,
GFPT2, GLRX, GNAS, GNG11, GOLGA8H, GRB10, GRN, GULP1, HAS1, HBP1, HDAC5, HDLBP, HERC5, HERC6, HERPUD1, HGF, HLA-B, HMGCS1, HMOX1, HSPA6, ID4, IDH1, IER3, IFI27, IFI44,
IFI44L, IFITM1, IGF2R, IGFBP2, INSIG1, IRF9, ITGA5, ITM2A, JAG1, JAK1, JMJD1C, KDM3A, KDM5B, KDM6A, KLF2, KLHL21, KLHL24, KRT15, LARP6, LCN2, LETMD1, LGR5, LHFPL2, LIPG, LTA4H,
MAFB, MAST4, MATN2, MCAM, MGP, MGST3, MKRN1, MLPH, MPDZ, MSX1, MTMR11, MUC4, MX1, MXI1, MYH11, MYO6, NDRG1, NFIL3, NID2, NOD2, NOP53, NOTCH2NLA, NPC1, NPIPA1, NQO1,
NQO2, NRN1, NRP1, OAS2, OLFM4, OLFML2A, ORAI3, PABPC3, PAMR1, PAPSS2, PDE8A, PELI2, PI3, PITX1, PKP1, PLAC8, PLAT, PLCB1, PLPP2, PNMA2, PNRC1, PPP1R15A, PROCR, PROM1, PTN,
RAD9A, RAP1GAP, RGS5, RNF44, RPL13, RPL36, RRAGD, RRBP1, RSRP1, S100A11, S100A12, S100P, SAT1, SCGB2A2, SCPEP1, SDCBP, SERPINB1, SERPINB2, SERPINB3, SERPINB4, SERPINB6, SLC47A1, SLC7A11, SMC1A, SMOX,
SORBS2, SOX9, SPG11, SPON2, SPRR3, SPRY1, SQSTM1, SRC, SRPX, STAU1, STC1, STC2, STEAP1, STK38L, STX1A, STX3, SVIL, SYNM, TBX3, TCN1, TDRD7, TESK2, TFF1, TFF3, TFPI,
THBD, THBS4, TM4SF1, TNFAIP2, TNFAIP3, TNFSF10, TPP1, TRIB3, TRPM4, TTC17, UCHL1, VAMP1, VAT1, VCL, VPS16, VPS8, WDR19, WLS, ZC3H11A, ZFP36, ZSWIM8
